# Posaconazole_A-172

Organism: Homo sapiens
Source: Harmonizome dataset Tahoe Therapeutics Tahoe 100M Perturbation Atlas
Set type: drug perturbation
Association: gene-drug perturbation associations by differential expression of gene following drug perturbation
Measurement: gene expression by RNA-seq

Posaconazole perturbation in A-172 cell line (Tahoe Therapeutics)

Increased expression (100):
SCD ABCA1 DCBLD2 SPARC SOD2 DST FNDC3B TRIO ZBTB20 FBN1 IFIT3 LOXL2 GPC6 MBNL2 DLG1 IQGAP1 FLNB CD109 KLF7 PSD3 MYOF ARL15 B2M KCNMA1 NFAT5
SPTBN1 ADAM17 PHLDA1 RUNX1 IFIT2 ITPRID2 OGA RSAD2 ZNF292 CD44 NAV2 NPC1 ATP13A3 THBS2 TNIP1 HDAC9 P4HA1 SH3BP5 COL8A1 NFE2L1 ELL2 SFTPA2 UAP1 PRELID2 FRMD5
ACTN4 FNIP1 WARS1 SLC6A6 NHS MB21D2 DPYSL3 FADS2 ESYT2 IGFN1 TNFRSF10B COL1A2 GOLGA4 XPO1 SQSTM1 MSI2 MYH9 ADAM19 RTN4 CRIM1 YEATS2 ANK2 NBAS HELZ KDM3A
CTSB SBF2 GNGT1 KMT2C AUTS2 PDK3 B4GALT5 TMOD1 GBE1 UBE2H C1GALT1 USP9X ZFP36L1 ATXN1 TSC22D2 ARHGEF2 GASK1B RNF145 PTPRJ SPAG9 WDFY1 GLS2 FAM13A USP9Y YWHAQ

Decreased expression (100):
VIM HSPA5 IGFBP3 ADAMTS6 CDH13 GAPDH HSP90B1 TMSB10 MT2A AHNAK CCND1 PTMA KCNQ5 COL5A1 PODXL LMNA EGFR EFNA5 S100A6 PBX3 ACTG1 ABI3BP POTEF FLT1 DGKG
CAVIN1 RPS6KA2 SIPA1L3 FRMD4A TPT1 TPM4 P4HB CYTH3 CACNA2D3 SERPINE1 ASCC3 PTPN14 RPL37A AHNAK2 CANX FN1 RPS6 RPL12 TMSB4X INTS6 S100A10 RPS8 CALM1 ITGA3 HSP90AB1
KIAA1549L FSTL1 RPS3 RPLP1 RIGI RPL35A MAP1B RPL26 MYADM TM4SF1 LARP1B TBCA PITPNC1 ARL6IP1 ADAM32 ANTXR2 LOC112694756 LIMS1 VDAC1 FBXL7 CUX1 ALCAM CDK6 LAMC1 MAPKAP1
RACK1 ACER3 SDCCAG8 RPLP2 RPL34 CEP112 BMPR2 GNB1 MACF1 PRSS23 RPS24 RPL28 RASAL2 RPS27A AP3D1 DKK3 AFF3 MTHFD1L EIF5B TUBB4B MDM2 DOCK5 EIF1 F3 C12orf75
